Nasopharyngeal Hk1 Sirna E2F3 GSE138752 1
Homo sapiens, Enrichr library RNAseq Automatic GEO Signatures Human

Study: GSE138752
Set type: genes differentially expressed between conditions of a GEO RNA-seq study

Up-regulated or higher (250):
AC145212.2, ACO2, AFDN, AHSA1, AKIRIN1, AMOTL1, ANGEL2, ANKRD11, ANXA6, ANXA7, APBA2, ARHGAP18, ARHGAP21, ARHGEF9, ARID1B, ASCC2, ATF1, ATPSCKMT, ATXN7L3B, BAZ1A, BCL7B, BICD2, BMS1, BRD10, BRPF1,
C19orf12, C9orf78, CALM1, CAMKK1, CCDC88C, CDC50A, CDK14, CENPF, CEP104, CEP20, CHST14, COPG2, COPS8, CSK, CSNK1G3, CSNK2A2, CTTN, CYP1B1, DCAF4, DCAF6, DDX24, DENND11, DLG5, DROSHA, DYNLL2,
EAPP, ECSIT, EDC3, EHMT1, EIF3F, ELFN2, ELK4, ELP1, ENTPD4, EPB41, EPN1, EXOC2, FAM32A, FAM81A, FBXO45, FGF11, FKBP5, FMC1, FOXJ2, FOXP4, FRAT2, G3BP2, GALNT11, GANAB, GATAD2A,
GDI1, GK5, GMNN, GOLGA2, GPATCH3, GPBP1L1, GTF2H1, GTF2H3, GTF3A, HABP4, HSDL2, IER2, INTS10, ISG20L2, JMY, KCNAB2, KCTD13, KDM2B, KIF1C, KIF9, KLHDC10, KLHL36, KRABD5, LIMK1, LMNB2,
LMTK3, LONP2, MAP3K2, MESD, MEX3A, MEX3D, MFN1, MRFAP1, MYPOP, NACC1, NARF, NCOA2, NES, NFE2L1, NFIC, NOLC1, NPR3, NSF, NUDCD3, PDE8A, PDSS2, PERP, PET117, PHF5A, PLEKHB2,
PLRG1, PODXL2, POLR1B, POLR2D, POLR3H, POM121C, PPFIA3, PPP1R14B, PPP1R9B, PPP2R2A, PRDX4, PROSER1, PRPF3, R3HCC1, RAB11FIP3, RAB11FIP4, RABL6, RBL1, RBM15B, RCC1L, RIN2, RPL26L1, RPUSD1, SAP30L, SF3B2,
SH2B1, SHTN1, SIPA1L1, SKI, SLC33A1, SLC4A1AP, SOD2, SPINDOC, SPTY2D1, SRGAP2B, STX12, SUPT16H, SZRD1, TBC1D4, TCF3, TDG, TET3, THAP12, THOC5, TLE5, TLK2, TMEM164, TMEM192, TNPO3, TOP1MT,
TPM4, TRAF3, TTC27, TTC33, TUFT1, UBE3A, UBE4B, UBP1, UNKL, USP13, VANGL1, VOPP1, VPS41, VPS53, WBP4, WIPI2, XPC, ZBED4, ZCCHC14, ZCCHC3, ZDHHC16, ZDHHC18, ZFP91, ZKSCAN1, ZKSCAN2,
ZNF100, ZNF182, ZNF184, ZNF189, ZNF197, ZNF227, ZNF251, ZNF252P, ZNF253, ZNF254, ZNF26, ZNF267, ZNF273, ZNF28, ZNF317, ZNF320, ZNF354A, ZNF37A, ZNF431, ZNF45, ZNF468, ZNF525, ZNF585B, ZNF589, ZNF595,
ZNF618, ZNF629, ZNF664, ZNF680, ZNF695, ZNF701, ZNF708, ZNF714, ZNF721, ZNF724, ZNF736, ZNF761, ZNF765, ZNF766, ZNF791, ZNF808, ZNF813, ZNF84, ZNF845, ZNF875, ZNF91, ZNF92, ZSCAN29, ZSWIM9, ZW10

Down-regulated or lower (250):
P3H4 ABHD2 DNAJB2 YOD1 LAPTM5 NAGK LAMA5 SULT1E1 CXCL16 SSC4D PIGB AMOTL2 SMAD3 CD109 ZFP36 GALT AVL9 UBE2N ACTN4 CCN3 TBC1D2B LMAN1 EVI5 GTPBP1 VSIR
COQ10B KRT17 TRAFD1 SMAD7 FNDC3B WSB2 PADI1 ZSWIM8 PTTG1IP CTSS APLP1 TRIM22 CAV1 SAMTOR GOSR1 SERPINE1 KLHL23 STRADB WNT7A FOLR1 CEACAM1 SCARB1 RTKN MXD1 GTF2F1
BCAR3 TNS4 NFKB2 COX6B2 RRM2 PIGQ MAPRE2 KRT13 CDK5 FADS1 SAR1A EPN2 DDX60 GPATCH2 MSLN CHEK2 ANXA8 PARP12 CD70 CITED2 LYPLA2 C3 SLC48A1 SYTL3 TTYH2
KCTD20 NUB1 GPAM MYEOV MINPP1 FGF2 ALPG LAMB3 ATP6V1D HYOU1 RHOD ANPEP SERINC2 MCAM OLR1 ATP13A2 ITGA2 CEMIP2 IL6 PLS1 HDAC3 PIGS STXBP6 ANXA8L1 TP63
RP11-515E23.1 LRRC1 ETHE1 CYP2S1 AGRN FURIN PAQR3 SLC36A1 CCNF KRT6A PLXNA2 IL7R GLMP DLL1 FSTL1 ICAM1 FN1 NAA40 KRT18 DYSF NOCT GPR180 PTK7 ADA FAM222B
FRMD8 SLC12A3 AIF1L MATCAP1 SLC7A7 CDH3 PPIC SLC45A3 STAT2 UMAD1 SLC44A3-AS1 ADAMTSL4 GPC1 ITGB4 FSTL3 KRT8 B4GALT5 CLDN4 KDM4D IRF2 IL1RAP KCNK5 SUSD2 ZNF778 NACAD
GGCX LDAH DDR1 CLCN6 LRG1 ADAM10 ABCA7 ERAL1 MOB1A HIF1A SOCS2 PRR5L PVR CPT1B LRRK1 CAV2 SREK1IP1 USP38 PRKD3 FLNA CA2 PORCN MAP3K14 HHLA1 PNPLA8
ZBTB9 PRSS23 ITPR3 ATG9A ETV1 ARHGEF40 YIPF1 FST ZSCAN25 RIPOR2 C1orf116 EFCAB3 UPK3B STING1 ARF3 TRABD2A HLA-F FZD4 CD83 TMED4 ANKRD1 TIMP3 LIF RCBTB1 E2F6
INPPL1 DNAJC16 IREB2 ABHD16A STYX CDKN1A KRT16P6 SCML2 TINAGL1 NEU1 SLC30A6 RPS28P7 ALPP MICB GULP1 GADD45B SMURF1 COL16A1 EPG5 ATP8B2 SMIM3 IL6ST PNPLA6 RAET1L TEP1
G3BP1 SERPINB13 PTK6 ADAP1 CFB UNC13D E2F5 HIPK1 GABRP CDS1 TMEM245 TP53INP1 SUCO TMEM64 ANGPTL4 LFNG LOXL4 KRT7 EPHA2 AXL DKK1 KCNH3 SLC39A14 KIRREL1 MANEAL
